Gene set: vinburnine-2781
Species: Homo sapiens
Database: Harmonizome dataset CMAP Signatures of Differentially Expressed Genes for Small Molecules
Set type: small molecule perturbation
Association: gene-small molecule associations by differential expression of gene following small molecule perturbation
Measurement: gene expression by microarray

Increased expression (100):
AAK1, AFF2, ALPG, ANKRD12, AP1S1, ARVCF, ATF7IP, ATP6V0A2, BAX, BET1L, C10orf95, CAMK2G, CD6, CEACAM5, CERS4, CLTA, COL1A1, COL6A1, COPA, CPB1, DDR1-DT, DHRS7, EGFR, ERAP1, ETV5,
FAM184A, FBXL7, FFAR2, FGA, FH, FOSL2, GGT1, GLIPR1, GPER1, GRB7, GRPR, H1-3, HIRA, HLA-J, HOMER3, HOXB2, HOXB7, HPX, IFT140, IGKV1D-13, IRF2BP1, KCNIP1, KDM4B, KIFC1, LAT2,
LCOR, LOC157562, LTC4S, LYL1, MAGOH2P, MAP1A, MAP1S, MBNL2, MMP11, MMP25, MX2, NEK2, NF2, NRF1, OVOL1, PAX9, PITX1, PLLP, PPP1R9A, QTRT1, RAB27B, RAB33A, RALGPS2, RETN, RNF122,
SCHIP1, SDC2, SFTPB, SH2B1, SLC16A4, SLC16A5, SLC8B1, SLC9A8, SNAI2, STARD5, STC1, STRA6, SYNJ2, TBC1D2, TFF2, TFPI, TLE4, TNFRSF10C, TREX1, TRIM62, VDR, WIZ, ZFP36L1, ZFP36L2, ZNF506

Decreased expression (100):
- AFAP1 (actin filament associated protein 1)
- AMPD1 (adenosine monophosphate deaminase 1)
- ARID3B (AT-rich interaction domain 3B)
- ASAP1-IT1 (ASAP1 intronic transcript 1)
- ASH1L (ASH1 like histone lysine methyltransferase)
- B9D2 (B9 domain containing 2)
- BICRA (BRD4 interacting chromatin remodeling complex associated protein)
- C1QTNF3 (C1q and TNF related 3)
- CASZ1 (castor zinc finger 1)
- CBX8 (chromobox 8)
- CCDC9 (coiled-coil domain containing 9)
- CEACAM4 (CEA cell adhesion molecule 4)
- CHM (CHM Rab escort protein)
- CHRM3 (cholinergic receptor muscarinic 3)
- CNNM4 (cyclin and CBS domain divalent metal cation transport mediator 4)
- CNR2 (cannabinoid receptor 2)
- CORT (cortistatin)
- CPPED1 (calcineurin like phosphoesterase domain containing 1)
- CPSF7 (cleavage and polyadenylation specific factor 7)
- CYP26A1 (cytochrome P450 family 26 subfamily A member 1)
- DFFB (DNA fragmentation factor subunit beta)
- DNALI1 (dynein axonemal light intermediate chain 1)
- DNMT3A (DNA methyltransferase 3 alpha)
- DOC2A (double C2 domain alpha)
- DSCAM (DS cell adhesion molecule)
- ETNK2 (ethanolamine kinase 2)
- F3 (coagulation factor III, tissue factor)
- FAM30A (family with sequence similarity 30 member A)
- FBXL6 (F-box and leucine rich repeat protein 6)
- GIT1 (GIT ArfGAP 1)
- GK3 (glycerol kinase 3)
- GLS2 (glutaminase 2)
- GPR19 (G protein-coupled receptor 19)
- H4C4 (H4 clustered histone 4)
- HERC6 (HECT and RLD domain containing E3 ubiquitin protein ligase family member 6)
- INKA2 (inka box actin regulator 2)
- IPO13 (importin 13)
- KANSL1L (KAT8 regulatory NSL complex subunit 1 like)
- KDM5C (lysine demethylase 5C)
- KLF3 (KLF transcription factor 3)
- KRI1 (KRI1 homolog)
- LHX6 (LIM homeobox 6)
- LIN7B (lin-7 cell polarity scaffold B)
- LINC00115 (long independently transcribed non-coding RNA 115)
- LRRC61 (leucine rich repeat containing 61)
- LYPD3 (LY6/PLAUR domain containing 3)
- MAMLD1 (mastermind like domain containing 1)
- MEIS1 (Meis homeobox 1)
- MTCP1 (mature T cell proliferation 1)
- NACA2 (nascent polypeptide associated complex subunit alpha 2)
- NCALD (neurocalcin delta)
- NIPAL2 (NIPA like domain containing 2)
- NOL12 (nucleolar protein 12)
- NPFFR1 (neuropeptide FF receptor 1)
- NT5DC3 (5'-nucleotidase domain containing 3)
- OSMR (oncostatin M receptor)
- PIGZ (phosphatidylinositol glycan anchor biosynthesis class Z (Gwada blood group))
- PLA2G15 (phospholipase A2 group XV)
- PLCB3 (phospholipase C beta 3)
- PLCD1 (phospholipase C delta 1)
- PLCXD1 (phosphatidylinositol specific phospholipase C X domain containing 1)
- PRELID3A (PRELI domain containing 3A)
- RAB30 (RAB30, member RAS oncogene family)
- RHPN1-AS1 (RHPN1 antisense RNA 1)
- RNF19A (ring finger protein 19A, RBR E3 ubiquitin protein ligase)
- RPL13P5 (ribosomal protein L13 pseudogene 5)
- RRAGB (Ras related GTP binding B)
- RUNDC3B (RUN domain containing 3B)
- SAYSD1 (SAYSVFN motif domain containing 1)
- SCRN3 (secernin 3)
- SENP7 (SUMO specific peptidase 7)
- SLC22A4 (solute carrier family 22 member 4)
- SLC26A2 (solute carrier family 26 member 2)
- SLC47A1 (solute carrier family 47 member 1)
- SP1 (Sp1 transcription factor)
- SUPT5H (SPT5 homolog, DSIF elongation factor subunit)
- SYBU (syntabulin)
- TBC1D17 (TBC1 domain family member 17)
- TBC1D19 (TBC1 domain family member 19)
- THBS3 (thrombospondin 3)
- TICAM1 (TIR domain containing adaptor molecule 1)
- TMEM209 (transmembrane protein 209)
- TOE1 (target of EGR1, exonuclease)
- TRAPPC14 (trafficking protein particle complex subunit 14)
- TSPYL2 (TSPY like 2)
- TTLL1 (TTL family tubulin polyglutamylase complex subunit L1)
- VAX2 (ventral anterior homeobox 2)
- VEGFC (vascular endothelial growth factor C)
- WASF1 (WASP family member 1)
- WDCP (WD repeat and coiled coil containing)
- WDR25 (WD repeat domain 25)
- ZBTB39 (zinc finger and BTB domain containing 39)
- ZBTB48 (zinc finger and BTB domain containing 48)
- ZNF205 (zinc finger protein 205)
- ZNF408 (zinc finger protein 408)
- ZNF428 (zinc finger protein 428)
- ZNF571 (zinc finger protein 571)
- ZNF574 (zinc finger protein 574)
- ZNF862 (zinc finger protein 862)
- ZSCAN2 (zinc finger and SCAN domain containing 2)
